# FTX-ASO_G0230590_02-DEGs

Organism: Homo sapiens
Source: Enrichr library FANTOM6 lncRNA KD DEGs
Set type: genes differentially expressed after knockdown, knockout, mutation or overexpression of the named gene
Resource: https://fantom.gsc.riken.jp/6/

Down-regulated or lower (12):
- AACS (acetoacetyl-CoA synthetase)
- ATP6V0B (ATPase H+ transporting V0 subunit b)
- BRI3 (brain protein I3)
- CD248 (CD248 molecule)
- CDR2L (cerebellar degeneration related protein 2 like)
- CHPT1 (choline phosphotransferase 1)
- COTL1 (coactosin like F-actin binding protein 1)
- IRAK1 (interleukin 1 receptor associated kinase 1)
- PIEZO1 (piezo type mechanosensitive ion channel component 1 (Er blood group))
- THBS1 (thrombospondin 1)
- TRNP1 (TMF1 regulated nuclear protein 1)
- UQCC5 (ubiquinol-cytochrome c reductase complex assembly factor 5)
